# EIF5

Organism: Homo sapiens
Source: Enrichr library LINCS L1000 CRISPR KO Consensus Sigs
Set type: genes differentially expressed after knockdown, knockout, mutation or overexpression of the named gene
Resource: https://maayanlab.cloud/sigcom-lincs/#/Download

Up-regulated or higher (247):
PLN, CX3CL1, EIF4B, TFF1, SFTPA2, RPS6KA1, ANXA3, DEFA5, EIF1AY, MAL, PBX1, PDE4D, PCSK1, NR2F1, DLD, TMEM35A, TMEFF1, OAZ1, FIS1, TOX, ARHGAP6, MKI67, ACKR3, OIP5, RGS5,
NTS, FLI1, DNTT, TLE4, CDH1, BCL11A, PRUNE2, WASHC4, KRT18, DIXDC1, LIG1, IMPDH2, PRKCQ, RTN1, ERAP2, SOX11, PITX1, SULT1B1, SPOCK1, HDHD5, KIF20A, XPO7, PHB2, ASPM, SYK,
RBMX, CEBPD, LXN, CDC45, LEFTY1, FOXF1, COQ2, COG7, GYPC, RARRES1, EIF5A, PNMA8A, GPRASP1, OGN, SNCA, CSF3R, SPINK4, BMP4, NR3C2, PRR15L, PTCH1, ALDH1A2, TIMM17B, LSM5, MEIS2,
CXCL6, NR2F2, FAM13A, SPRR3, DUT, LMOD1, PDE8B, OLFM4, NCAPD2, PRDX2, CD200, PTGIS, PRMT1, DLGAP5, PDIA6, CCNA2, NKX2-1, FCN1, MTHFD1, CETN2, ADA2, LMO3, GIMAP4, DNAJC7, CADPS2,
TLR4, ANP32A, ADGRG6, ANXA1, EFNA5, SYT1, KDM5D, LITAF, NEBL, FGFR1, GCA, MTUS1, ASCL1, DPYD, PRMT2, CEACAM7, DHRS3, SLC22A4, NELL2, KCNJ2, ROBO1, MDFIC, GABRP, ARMCX1, TBX3,
PXDN, PTPRD, MMP12, PTTG1, COL21A1, KRT13, PSMC3, DCHS1, CDCA4, TKT, NDUFA7, ASF1B, DAXX, FHL1, KIF11, COL4A6, PLEKHA1, SFRP1, PLAC8, ADAMDEC1, NUDT21, TDP1, DENND2D, SET, SVIL,
PRKCA, NDN, ISL1, CENPE, DEFA6, SMC2, SLC6A8, AMPH, C7, FOXE1, GBP1, JPT2, PDIA3, MAGI2, ICMT, ARG2, HMGB3, RPS4Y1, BIRC5, TACC1, MNDA, MTMR11, FXYD6, LTA4H, HYOU1,
TRMT2B, TFDP1, PLOD2, PIGB, RNF167, CDH3, CD53, NCAPD3, CD302, RANBP1, RAD23B, GREB1, CSGALNACT1, PTPRN2, CANX, SRSF1, CLDN8, HBB, GZMK, DHTKD1, SPARC, AKT3, SERPINA1, CXCL12, ATP11B,
NUCKS1, UNC13B, PLPBP, CLCA1, MAP3K5, SELL, LMNB1, GUCY1A1, SLC35A5, DLST, CEACAM5, PDAP1, STON1, IFRD2, FAR2, FAIM, ALCAM, EDN3, FYB1, MME, AIDA, UQCRC2, ERLIN2, MYO5C, MMP1,
SRC, SULF1, PGD, PSIP1, CRYBG1, S100A12, ALDH1A1, CIAO3, PDE4B, TCEAL2, GNAS, SALL2, HLA-DQA1, GZMB, FBN2, MARCKS, SEPHS1, EEF1A2, CRABP1, SCNN1A, HAUS4, ACP2

Down-regulated or lower (239):
CPB1 SLC2A6 FSCN1 SDC4 EMP1 IRF7 SWAP70 FST SCRG1 IGF2BP3 HSD17B2 MXD4 IER5 INHBB AHR CHIC2 ZIC1 ARHGAP29 ASS1 SNAI2 SQSTM1 GRK2 ARHGEF3 TSC22D1 PODXL
CCNG2 LGALS8 TTR UCP2 C1GALT1 RBP4 GALNT1 ATP2B2 LYPD1 SIK3 HAUS3 SERTAD2 GPRC5B C2 ANXA4 MAD1L1 PRRC2C RELB RNF115 PXDC1 REEP1 CLU NAMPT RNPS1 SPRY1
GADD45A DUSP5 TDO2 MYO10 ACSL4 AZGP1 HMOX1 BCL3 STK26 PERP SERPINA5 ARL4D ITPRID2 LRP10 SCGB1D2 IFI6 RHOD IGFBP4 MYC MET RIT1 TSC22D4 RETREG2 RUNX3 DEPTOR
ERBB3 DUSP4 PDXK SOWAHC CFB PLAAT3 AKR1C3 PLK2 DBI ABCG1 CLEC3B STC2 CTSA SIKE1 IPO13 YTHDF1 PTK2B DOCK9 COMP KRT17 KRT14 CYB5R1 SOX9 SCGB2A2 CEBPA
KLF10 FGB AGT POLR2A IGFBP1 G0S2 GSK3B KRT23 CLEC2B FLG ADGRG2 CA12 CDR2L QPRT PDGFC ACSL1 TGFBI APOD AKR1C2 SLC16A6 RBM47 CRYAB CTH AHSG HTRA1
RAMP1 PIP IGF2R DLGAP4 MRPS30 TUFT1 AGFG1 ITGB4 ENPP1 TPSB2 AMDHD2 CENPT SCGB2A1 NEU1 PTGS2 RNF19B SLC1A1 HSPA1A WTAP KLK5 SPTAN1 TIMP3 TRIB1 DCT CHKA
PDGFA CHI3L1 WASL S100A2 BCAM PTP4A3 TGFB1 S100A4 RNF103 IRS1 SERPINE2 TIPARP SSBP2 ATP2B1 TUBA4A SC5D MT1X DSP NPC1 TM4SF1 LBH SLC3A2 CTSD LMNA TAX1BP3
CDKN1A WT1 IL1R1 SST PPP1R3C RGS16 POLD4 PLEC HGS ASL THY1 AAMDC NFKBIB SGCE DUSP10 EZR SLC30A1 CTSV NFATC3 FAM117A LEF1 NOTCH2NLA ACTN4 CHAC1 AKAP8L
AFP DLC1 KRAS DCLK1 SLC20A1 EPHX1 CP EMP3 SLC38A1 BIK LIMS1 TENT5A BRD4 TXLNA HDAC9 KDM2A TRIM8 GOLIM4 TPSAB1 OSBPL3 PECR ZMAT3 GAK LIF FTH1
PLIN2 ELF4 ECM1 AKR1C1 RFTN1 KDM5A PEG10 SMYD3 FOXD1 KRT16 RAB9A CST6 TYMP ELN
